Organism: Homo sapiens
Source: Enrichr library LINCS L1000 Chem Pert
Set type: genes differentially expressed after treatment with a drug or compound
Resource: https://clue.io/

Up-regulated or higher (54):
- ADIPOQ (adiponectin, C1Q and collagen domain containing)
- AK4 (adenylate kinase 4)
- ANKRD10 (ankyrin repeat domain 10)
- APLP1 (amyloid beta precursor like protein 1)
- ARL4C (ARF like GTPase 4C)
- ASNS (asparagine synthetase (glutamine-hydrolyzing))
- BNIP3 (BCL2 interacting protein 3)
- CCL2 (C-C motif chemokine ligand 2)
- CCL8 (C-C motif chemokine ligand 8)
- CCN3 (cellular communication network factor 3)
- CHGB (chromogranin B)
- CTSZ (cathepsin Z)
- DARS1 (aspartyl-tRNA synthetase 1)
- DDX21 (DExD-box helicase 21)
- DLK1 (delta like non-canonical Notch ligand 1)
- DNAJC15 (DnaJ heat shock protein family (Hsp40) member C15)
- EGR1 (early growth response 1)
- ENO2 (enolase 2)
- ENPP2 (ectonucleotide pyrophosphatase/phosphodiesterase 2)
- ERO1A (endoplasmic reticulum oxidoreductase 1 alpha)
- FOSL1 (FOS like 1, AP-1 transcription factor subunit)
- G0S2 (G0/G1 switch 2)
- GRIA2 (glutamate ionotropic receptor AMPA type subunit 2)
- HACD3 (3-hydroxyacyl-CoA dehydratase 3)
- HLA-DQA1 (major histocompatibility complex, class II, DQ alpha 1)
- HLA-DQB1 (major histocompatibility complex, class II, DQ beta 1)
- IER3 (immediate early response 3)
- LRRN3 (leucine rich repeat neuronal 3)
- LTF (lactotransferrin)
- MTA1 (metastasis associated 1)
- MUC16 (mucin 16, cell surface associated)
- MUC5B (mucin 5B, oligomeric mucus/gel-forming)
- NEFL (neurofilament light chain)
- NELL2 (neural EGFL like 2)
- NMNAT2 (nicotinamide nucleotide adenylyltransferase 2)
- NTRK2 (neurotrophic receptor tyrosine kinase 2)
- OLFM1 (olfactomedin 1)
- PCSK1 (proprotein convertase subtilisin/kexin type 1)
- PDXK (pyridoxal kinase)
- PEG3 (paternally expressed 3)
- PPP3CA (protein phosphatase 3 catalytic subunit alpha)
- PREPL (prolyl endopeptidase like)
- RPL37A (ribosomal protein L37a)
- RPS11 (ribosomal protein S11)
- SCG2 (secretogranin II)
- SCGB2A1 (secretoglobin family 2A member 1)
- SLC2A3 (solute carrier family 2 member 3)
- SLPI (secretory leukocyte peptidase inhibitor)
- STEAP1 (STEAP family member 1)
- STMN2 (stathmin 2)
- TM4SF1 (transmembrane 4 L six family member 1)
- TSPAN8 (tetraspanin 8)
- TTC3 (tetratricopeptide repeat domain 3)
- WFDC2 (WAP four-disulfide core domain 2)

Down-regulated or lower (72):
ACTG2, ADGRF5, ADIRF, AMIGO2, APOC1, ATP1B1, CAB39, CCN2, CD200, CD55, CDH2, CITED2, CLIC3, CNN1, CSRP1, DDAH2, DUSP1, DYNLT1, EFEMP1, EFHD1, EHD4, EIF5A, FDFT1, FHL2, GADD45B,
GPR137B, H2BC8, HMGB3, HPGD, ID4, IDH2, IGF1R, KLHDC2, LMO2, LTBP1, LXN, MCAM, MFAP2, MT1E, MYLIP, NRIP1, OPN3, PAWR, PCP4, PDCD4, PDLIM5, PHACTR2, PLAT, PLOD2, POSTN,
PSIP1, PUM1, S100A7, S100A8, S100A9, SFN, SGK1, SIK1, SPARC, SPOCK1, SRI, STMN1, THBS1, TIMP3, TIPARP, TPM1, TPM2, TSPYL5, TUBA1A, TUSC3, UBE2J1, VAMP8

Gene set: LJP006 BT20 24H-THZ-2-98-01-10
